JTB
Homo sapiens, CM4AI KOLF21J CRISPRi Gene Perturbation Atlas, Harmonizome

Up-regulated genes (215):
MAGEC3, INSIG2, FBXO47, ANKRD55, LPO, OR11A1, VTCN1, NFKBIE, HNRNPUL2, HGD, MCM3, BMERB1, DOP1A, PCDHA7, ARMCX5-GPRASP2, TNFRSF1A, ARMS2, ZNF563, QTRT1, DIABLO, GAP43, COL26A1, CTAGE1, ANKS4B, MAGEB17,
ADH1C, TCHH, RGS20, C22orf31, NUTM2A, PLB1, TOPAZ1, OR2J3, ZBTB2, TMEM100, CD226, OR51I2, TCIRG1, UTS2, CYP20A1, GATA2, CTRB1, SCN3A, DLEC1, TAP1, TNFSF15, SIX2, ADAMTSL5, ERVV-2, TMEM212,
DENND4C, AMER3, C8G, APOBEC3A, PARP15, CTSS, GNGT2, MAN1B1, EMX2, FAM228A, CFHR3, NR0B1, ELOA2, GSG1L2, CPA5, GOLGA6B, CD5, PLA2G4E, CHRD, NLRP9, SLIT1, NOTUM, TERF2, H2AC21, OR6B1,
NPY2R, PIGS, ATXN1L, SELPLG, MAP3K7CL, CPEB4, PANK3, PCDHGA11, CFAP107, ZNF790, GH2, DOK2, P2RY6, RAX, PTH, PCDH8, GATA4, PHF5A, TUBB3, RNASE6, BSND, TAS2R3, IL37, KHDC1L, C10orf105,
LRRD1, SCPPPQ1, MT1H, SLC38A7, TMEM170B, TEKTL1, TSPAN8, ZNF705D, NGB, AQP1, RPL23A, CSAG3, GNA15, FXYD4, CGB2, CRYGB, S100A1, CABP7, FAM9C, KCNK15, ASPA, NOMO3, PRICKLE4, DNASE2B, SOCS7,
ADAMTS2, SOST, CMC4, CD69, SULT2A1, ABCG5, GSDMA, PAGE2B, SCGB1A1, MS4A6E, SLC6A19, CEMP1, ELP2, XRCC1, RFPL2, CA5A, FATE1, HS3ST6, EDN3, CLDN2, PLPP4, CHRM4, TSPAN1, SDSL, OIT3,
HPR, SLC6A17, RBBP8NL, GPR75, MYL4, MAB21L1, NCKAP1L, NLRP10, TMEM275, TEFM, CSAG1, AQP11, LTB4R2, NT5C1A, ABHD4, NKX6-1, PYHIN1, LOC124903372, TWIST1, RBP4, ATP5MGL, SLC35F5, CBY2, PRR15L, LRRC3B,
SLC5A7, RFPL3, HTD2, IL2RB, CATSPERZ, SPINT3, SLC10A5, ZNF195, TCERG1, APOC2, KIAA0513, SERTM2, TNFSF10, ACSM4, TAS2R10, SPINT4, DRD1, SMARCA5, RCOR1, ZSWIM8, DNTT, ALDH3A1, PRTN3, PI4K2A, MLN,
H2BC1, CFHR4, OR9A4, HMGCR, DLX2, PLGLB1, THBD, SULT1A4, ALKBH7, TEX13C, DDN, OR4D2, ZAR1L, LDHB, OR13G1
